# RAD51-AS1 experiment 192

Organism: Homo sapiens
Source: LncRNA2Target, expression changes after lncRNA knockdown or overexpression

Genes that go up (1635):
PFDN1, PSME3, UBQLN2, TUBB4B, DLST, MRPS23, SUMO2, DNMT3B, TULP3, YWHAB, PLP2, PSIP1, EBPL, FUS, C5orf15, BRWD3, RPL41, SPCS2, TDRD3, RAB7A, MT1H, TCTN3, TYMS, CPS1, BLOC1S2,
GINS2, GNAS, PSMD7, DERL1, INTS10, SSR1, NDUFA6, AIDA, HIGD2A, PSMA1, ANXA1, ABHD3, TMEM65, ALDH5A1, NDUFB6, ERP44, SEPTIN6, MRPL16, LBR, MMGT1, ULBP1, FBXL17, UXS1, IGBP1, PIR,
FAS, NFYA, RBPMS, NLN, ULBP3, MKNK1, RBBP4, NFE2L3, TP53INP1, NIPSNAP3A, TMEM117, NDRG3, PDE6D, STMN1, ETFA, NPNT, PRPF4, CACYBP, NRIP3, MPZL2, GPR161, HERC4, HSPA8, AP2B1, MCUR1,
MRPS15, COQ10B, FAIM, KIF1B, PGM1, MFSD1, MTFR1, OXA1L, PRPS1, HADH, GOLPH3L, NELFCD, PTGES3, GFPT2, CD47, PPIB, BNIP3, MT1B, TMEM14C, MIA3, PSMB4, CDC25C, MIR1973, NDUFAB1, EIF2S3,
RPL27, SERINC3, RPA2, IL17RD, SDHB, TMSB10, ATP11C, APOBEC3B, DSC2, CTDSPL, MFAP1, CCDC77, ZDHHC9, LYAR, PFDN2, RAP1GDS1, PARP2, MRPS35, EIF5A2, USP14, PPT1, MT1X, CHMP2A, UBL3, CPOX,
PLCE1, LEPROTL1, MT1G, CALM3, PSMD1, RC3H2, TMEM245, FABP5, SMIM20, PPP2CB, PLOD2, GPR63, HADHA, CUL4A, UGT8, DCAF12L1, GPBP1L1, PPP1R12A, ISCU, GSTO1, COXFA4, MAPRE2, WDR44, CCNDBP1, SESN1,
CYBRD1, H2AZ1, CLCC1, NUDT5, CDCA7L, RPS23, CEP43, PDCD4, TFG, SS18, TUT4, DNAJC19, AHCYL1, CSGALNACT2, NUP205, PAM, CRISPLD1, LMO7, LACTB2, KATNAL1, SNRPC, IGSF3, BRI3BP, PRR11, SCPEP1,
ABCD3, CMBL, AIFM1, CLASP1, HBP1, PIN4, ALDH3A2, FAF1, DRC8, PLEKHG1, L3MBTL3, FAM229B, NBDY, SNW1, MRPS9, LDHA, HAUS1, SH3BGRL, CNIH1, IAH1, SAP18, ATP5ME, COPB2, RP2, ME2,
SHCBP1, DLAT, TMOD2, TAOK3, SPPL3, GCSH, HSPA5, ATP5F1B, APP, MICOS10, BCAP29, HSPB1, AP1G1, CBFB, TMED2, NIPSNAP1, NUP93, COX7A2, BIVM, UBA52, ARF4, MRPL42, SNAP29, CERS6, AK3,
SERINC5, UBE2R2, DEGS1, EMC4, CYSTM1, IFT56, PDLIM1, ADH5, LGALS3, ASAH1, SARAF, SUPT4H1, CENPQ, WASHC2A, MRPL32, F8A1, UBE2J1, RTF1, RPS13, LTA4H, TBC1D4, EDIL3, CDH13, MYL12A, DTX3L,
PRELID3B, R3HDM1, GLO1, MACROH2A2, KLHL5, CCNE2, MT-ND3, CHP1, C14orf119, SPANXD, RAB6A, PRCP, CTSL, JTB, ECHS1, BDH2, CTNNBL1, MIR1184-2, TERF1, MAP1LC3B, FDFT1, EPDR1, BST2, WSB2, MCUB,
TMEM131, PSMC5, KGD4, PLSCR4, HEG1, TMEM181, RRAGA, PAIP2, PDHB, SLC25A13, POPDC1, ROR1, CXCL16, CRLF3, APOO, RNF181, APPL2, MRPL13, ITM2B, GMDS, CKS2, GLCE, UFD1, MCM6, SEC31A,
RPS4X, PRXL2C, KLHDC2, SNRPD3, OS9, PNP, TXNRD3, DYNLT3, SKA1, CSRP2, TRIP13, GSTM4, PSMC1, DOP1B, ASS1, PPIC, LTBP1, MSC-AS1, PSMB9, CMAS, PM20D2, TMEM168, RBKS, APMAP, NLRP2,
NCOA5, RPL17, EMC3, GPC4, HTATSF1, MRPL35, PFKP, PDCL3, SUPT6H, FN1, TXNDC5, SGPP1, TMEM33, MIR1184-1, GTF2IP1, POFUT4, SPANXC, DOCK10, ADAM17, H2AZ2, RNF149, ARL2BP, UBR7, DDX17, INTS7,
KIDINS220, FBXL20, PHF10, EFNA5, CNOT11, PGM2, KDM1B, DYNLL1, ACLY, PEPD, LPGAT1, ADIPOR1, SNORD58A, NFIA, RTL8B, SAAL1, ERH, TSC1, GPX8, ALG1L9P, SPANXB1, TMEM123, RPP30, PCDHB2, LSM12,
SH3BGRL2, MT1JP, NCOA1, UBBP4, SORD2P, TCAF1, RPL24, THYN1, TOB1, BCAS3, WASF1, P4HA1, NSF, CDON, PTGFRN, MRPS22, NDUFB3, STIP1, TCF12, MARF1, TMEM14A, SNORD91A, SYN2, HMGN1, PDIA5,
SNORD58B, PA2G4, CYP51A1, MED14, TAF15, GPHN, GLG1, SLC66A3, FOXN3, IFI27L2, SULT1C2, DIMT1, TPRG1L, SORD, MAP2K1, MARCKS, SPCS1, EIF1B, GTF3C6, SNX3, PSMA6, TSLIG3A, SAMD5, POLE2, ATXN10,
GTF2I, GTPBP8, MT-ND4L, WASL, SEL1L3, LPCAT3, MRPL47, C12orf56, MYO6, WASHC2EP, PCDHB13, OPHN1, CLSTN1, BPNT2, CTNND1, RBM47, BACC1, SAMD9, PSMB5, TMEM50A, ELOVL7, TOP2B, CALM1, BBS9, PTEN,
GTF2IP4, XRCC6, TMEM258, MERTK, INTS4P1, EEF1E1, GHITM, RPF2, EPS8, LIMS1, PBRM1, DNAJC1, TMEM154, CKS1B, CANX, GLRX3, TMBIM6, CLTA, ATP5PO, SLC25A5, CALR, HDGFL3, MTFMT, PALLD, ADK,
TXNDC17, CTSV, ATP1B3, DPYSL3, MFSD6, COX6B1, PYGL, IQGAP1, NCAPD3, PCDHB6, SNRPD1, COMMD4, TMEM106C, MT2A, CDC23, NOP10, CDC26, GNPNAT1, UHMK1, SNORD54, TFCP2, GREB1L, GORASP2, NDUFS5, OGFOD1,
FHL1, PTPN3, NLK, PIP4K2C, SEPTIN11, PAK2, MIR4788, TXNRD1, PRKCA, KAT6B, IFT172, SAMM50, PARP9, KRAS, COPG2, VAMP3, SPATA6, MICU1, SLBP, GNB5, UNC13B, ANO10, UST, BID, GSPT1,
PGRMC2, PCSK5, IDH1, UBASH3B, TMX1, LYRM7, ELP4, CCT7, CYP4F11, CHID1, RPL38, GLUD1, SLC27A2, MFAP5, VAC14, FXN, SRPRA, DYNLT1, ALG6, SRGN, CASP6, RPL9, IQCK, ERLEC1, ANAPC16,
AKAP12, CHRNA5, LIX1L, NCBP2, GSR, TMEM64, TFDP2, YBX3, OSTF1, VDAC2, PTPRS, NDUFS4, APOL1, TUSC3, ATP6V1G1, GPI, YWHAQ, XRN2, PROCR, NDUFC1, CA12, CTSC, TTC9, MAGT1, PKIA,
UBE2A, PRNP, KREMEN1, PARK7, ZMAT2, ABHD18, RGS10, GMNN, CEP15, TSPAN3, SPA17, COPA, DMAC2, IMMT, MRPS27, IFITM3, DNPH1, DIP2B, CTR9, ISOC1, SGK3, CALU, DPY19L1, PIAS1, MIGA1,
NUBP1, RPL7, CAPZB, PPA2, SYNRG, MCM3, RPS25, ZCCHC17, RPS6KA3, SPPL2A, UROD, BRD3, KIF20A, ERMP1, PDZK1, UACA, ROBO1, PARP4, SPTLC1, SNTB1, PNPO, ARLN, ARHGAP17, LINC01564, KIAA0319L,
FOLR1, DNMT1, JADE3, C9orf40, RPL21, H3-3A, DYM, RSU1, PDHX, GIT2, SCARB2, PREP, DYNC1LI2, FGD5-AS1, CLNS1A, PCNA, ANKHD1-EIF4EBP3, ACOT13, VIM, FTL, FAM117B, PAQR3, LAPTM4B, RNF14, GNB4,
RELL1, GLOD4, IFT25, SHQ1, SERPINE2, STARD3NL, LSM6, TMOD1, REEP1, DSTN, SLC25A17, PCDHB16, RNASEH2A, SUPT3H, MAPK1, REPS2, TIMMDC1, CCDC117, KPNA2, PKNOX1, NPAS2, NME1-NME2, IFI6, PTPRK, IFITM2,
DAAM1, PSMC2, NSMCE2, FAF2, COG1, BBS2, LPCAT2, MYCBP, RTL8A, PLSCR1, USP46, LYPLA1, PRMT2, UQCRC2, PKP2, CUL4B, SNRPF, TMEM135, ACVR1, COX6A1, ARB2A, MORF4L2, KPNA1, CDCA7, MYO1E,
GSTT1, OSBPL1A, HTRA1, TPI1, SNX12, DHTKD1, SPG21, SLC35B4, DISP1, COX8A, KDELR1, LYN, NCEH1, VMA21, SLC31A1, PCYOX1, SNORD91B, MT-CO3, CZIB, SAMHD1, AKR1B10, TOMM70, AFAP1L1, ARL3, SLC39A8,
SNRNP40, PCOLCE2, RAMAC, NUP188, NIPA2, DAD1, HGD, TTI1, MYL6, MBD5, ASPH, CPPED1, HSD17B4, HNF4G, ATP5MJ, SLC39A11, MSI2, IFI30, GM2A, STEAP2, RHPN2, LCMT1, ATP5F1E, PITRM1, TM9SF2,
ATP5PD, NUDT2, BCL9, SLC17A5, SLPI, RECQL, ALDOC, ZNHIT3, BTN3A1, RAB5B, AMMECR1, VPS8, ENPP5, MRPS5, MICOS10-NBL1, PDCD6IP, RPL34, SRPRB, EPS15, TMED4, TTC13, C6orf89, MRS2, PABIR2, DCPS,
FBXO21, PRKAR1A, KDELR2, MND1, PARVA, EPS15L1, SEC63, STIM2, SMARCD1, ANKEF1, ARSB, EPB41L4A, HSPA1A, L2HGDH, KIF4A, EPB41, AKR1C4, ASF1B, DIPK1A, CDC123, HMGN3, PCGF5, API5, SNAPC3, COX7C,
CD109, RAP1A, FAM111B, ANXA4, HINT1, GLUD2, GOLM2, DPYSL2, KIFAP3, DYNLRB1, CEMIP2, HYOU1, BCCIP, CDH2, ATP5MGL, RFC4, KIF3A, PLPP1, TFRC, ZBTB44, CIAO2A, CCNB2, MIR6723, CDK2, HIBADH,
GUCY1B1, TRAPPC1, ANP32A, WDR76, HEXB, PPP3CB, DIAPH1, REXO2, RBBP7, SETD3, PIK3R4, HEATR5A, COX7B2, OSGEPL1, NUMB, PSMD10, PDSS2, NDUFAF2, VWA5A, SEL1L, CDC6, RALGAPA2, TIGAR, GOLIM4, MANBA,
PTBP3, RPS24, ACBD5, SNX1, MXI1, ARMH4, ESD, AKTIP, PARP1, SPP1, ANXA5, CISD1, MIR2053, SGCB, BUB3, STT3A, DNAJC8, GLB1, HNRNPAB, FOCAD, SLC16A1, ABRACL, ARL1, RPS20, SYAP1,
SOX7, ARL13B, SPANXA2, ELOVL4, APOBEC3C, SLC10A7, ATP2B1, SORBS2, FCHO2, SF3B6, GMCL1, ANP32B, ADAM10, ENY2, GNG11, CTBS, SMIM13, DAZAP2, DPP4, MT1A, TMSB4X, NANS, NFATC2IP, SNORA27, RPL36,
GGH, PCDHB8, TCP11L2, VDAC3, UQCRFS1, SEC61B, M6PR, RTL8C, SELENOF, STOM, ADAP2, CHMP5, FAM3C, GOLM1, NOVA1, OAT, SP110, SMYD2, RPS12, SHTN1, TNFSF10, TOMM5, RRM2, NQO1, ARPC3,
MBOAT1, DICER1, LRRC57, FTO, NACA2, GPAT3, TRHDE, SOD1, WASF2, PAFAH1B2, XTBD1, VPS4B, SSR2, CDIN1, NPTN, TRIP4, PRKACB, STAU1, MANCR, CENPW, TNFRSF11B, HDHD2, RPL19, SEPHS1, DCK,
LIN52, SULF2, TJP1, NETO2, HEBP1, LEO1, PCCB, TAF3, CPNE3, LAMTOR5, FKBP1A, ANTXR2, COMMD1, PDZD11, DPY30, GRB2, HEBP2, ATPAF1, SUCLG1, RPP40, RPL31, GALNT7, RTRAF, CNPY2, ASH2L,
COX5A, TFDP1, MRPL58, ORMDL2, ABCB7, EIF3CL, FBL, PAPSS2, PGD, SRP14, CTPS2, ANAPC5, ARHGEF10, AKR1C2, CAP2, CCT3, TALDO1, NUP160, PTPN11, MT-ND4, COPG1, EIF3L, SNAPIN, EIF4A3, FRK,
PRELID1, NUDC, WDR70, PGM2L1, CILK1, PPFIBP1, IGFBP1, RPL23, PIGX, TM7SF3, YWHAE, DCTPP1, DSP, SPANXA1, SYPL1, MSH2, KIAA1191, ECI2, HSD17B12, CDKAL1, PDIA6, NEO1, GPN3, METAP1, CHCHD2,
RPL26, PTGR1, TSLIG3B, FAM120A, RPS7, SDC2, VTI1A, ENPP1, GLA, XPO5, LINC03033, BTRC, SERINC1, SRI, LXN, SLC19A2, TGFBR3, DDX52, PRDX3, F2RL2, HSDL1, RPRD2, PGAM1, STX8, PDCL,
ASAP1, NDUFAF1, TSG101, RBFOX2, KDM1A, OCIAD2, POC1B, UBE2K, HMGXB4, SFXN1, CA2, ERAP2, AKR1C1, MOCS2, GLTP, HGSNAT, TFPI, EXOC6B, HSP90B1, HDDC2, BMERB1, STAC, RAB8A, NT5DC1, RASEF,
CASP2, EXO1, NUSAP1, UBAC2, BLVRA, GTF2B, ALDH9A1, PCBD1, HNF1B, MAPK14, VPS35L, TNRC6B, DYNC1I2, BTF3, KIF13A, FAM162A, DIAPH2, TPGS2, SNTB2, OSMR, CAMK1D, ESYT2, FAM161A, CAT, TMEM184C,
GJA9, MPHOSPH6, GINS1, MT-ND5, PIGH, KIAA1549, FEN1, MTX2, OLA1, RPS27, RPL6, SLC35D4, ATP6AP2, ANKHD1, FUBP3, LMBRD1, TMCO1, ERCC8, CAMTA1, SLC6A6, MRPS10, TBC1D5, MT1M, MRPL18, HAUS8,
SNX7, PUS7, FBXO11, PRR13, MALSU1, TMT1B, NONO, ATP6V0E1, RMND1, IFI27, C8orf44-SGK3, TMEM256, CRYZ, TMEM171, TDP1, HSP90AB1, TENM3, SRPX, PEAK1, GPR137B, MAGOH, RPSA, TRANK1, TUBG1, ZC3HAV1,
RAB27B, SNRPE, TMEM209, POP4, ATP5MC3, TMEM50B, RPN1, MOXD1, OCRL, ANKH, GSDME, MYH10, TOR1B, DTNBP1, ACSL1, PEBP1, KIFBP, PDIA3, RCN2, PER1, TMEM59, ARL6IP5, TXN, TXNDC12, LAPTM4A,
FCHSD2, UBE2T, KLHL24, ACADSB, PYURF, ITGA2, CA13, TSPAN13, PDK3, PUDP, TSPAN6, MSMO1, NPC2, HMGN2, SVIP, ANXA2, MAN1A1, ANKRD29, TTLL5, NDUFB11, MARCHF5, UBFD1, LMAN1, SCD5, ADD1,
COPZ1, TSN, DERA, MIS18A, PRKDC, PON2, R3HDM2, BOLA2B, NARS2, TNIK, MCCC2, SLC1A1, FNBP1L, TMED10, PLAGL1, MTHFD1, VKORC1L1, DHRS7, GFPT1, MKI67, TMTC4, CSTF2, SRSF9, ELP1, HDAC1,
CKLF, NSMAF, TMEM150C, COX6C, SNORD71, GTF2H5, NDUFA9, EID1, BMPR2, PAIP2B, TMED5, DCAF7, B4GALT6, CREB1, SNORD18C, PRAME, RAB3B, ATIC, CHRAC1, ASB16-AS1, CDS2, RAB31, ALG9, RPS6, ABHD4,
POPDC3, SQLE, PSMB6, LAP3, CDH6, MOB1A, PSMB2, IPO9, RBM45, AAK1, TPMT, CFAP298, PRPS2, MAP4, STXBP1, LAMP2, PSMA2, METTL3, PSMD4, RPS28, FAR2, POLD3, PAX8, MPP1, SLC35D2,
CD58, GINM1, FH, REEP3, SPTAN1, CARMIL1, PHKA1, AHSA1, POGLUT2, SFT2D2, SKP2, HSPA1B, ERGIC2, EXT2, SLC25A12, NDFIP1, MTHFD2, CTSB, OIP5, ATP6V1A, RPS27L, BCKDHB, PSMB1, OPTN, PRKAR2B,
PAPOLA, SCCPDH, RPS21, PMPCB, ATP6V0C, HADHB, WIPF2, PRDX6, NDUFA2, NFU1, RPL22, SMS, DUT, USP44, CMSS1, ATP1A1, SCML2, VKORC1, CMTM4, MED31, NDC1, TTC17, FGFBP1, S100A11, DNAJB11,
PDIA4, RGS17, EIF4EBP2, SEC22A, ADGRF1, ATL3, PAPSS1, VTI1B, HPRT1, MGST2, SMIM14, WLS, LMNB1, UQCRB, ISCA2, CASK, SDCBP, CSTF3, GCLC, RRAGD, PCMT1, MPC2, CCN3, RAB3D, CDKL5,
ARPC5, PCDHB5, HSPE1, NDUFA1, PPP3CA, TMEM170A, CBR1, ERAP1, BMP2K, FN3KRP, ALAS1, F8A2, PAFAH1B1, SKAP2, ALDH6A1, HSD17B11, SELENOT, PSMA5, TRIR, CLGN, LOC100506100, ZFAND6, PHF6, SEC23A, PTTG1,
APIP, CAVIN2, DARS2, ABCC5, P2RX4, SPTLC2, GNE, RNF38, RCN1, VCAN-AS1, MAT2A, CD9, SH3KBP1, KANK1, DNAJA1, ACO1, MT1F, PLAT, DSG2, UBA1, BKGD, TIMP2, CCDC125, PRRC1, CA5B,
MIPEP, PWP1, GABPB2, TCP1, RRAGC, PRIM2, MELK, CDCA4, CALD1, UMAD1, NACA, ARL15, POMP, RAB22A, XPNPEP1, RPS15, RAB4A, KDSR, USP28, PGRMC1, SELENOK, ADAM23, SEC61G, ST13, WASHC2C,
SLC9A7, FKBP4, RPA1, PCLAF, GDA, SEC22B, SRD5A3, PRXL2A, MRPS14, RPL36AL, NMU, SPIN4, ACTL6A, ELOVL5, NTAN1, TUBGCP3, SRRD, SRRM1, GNS, UBE4B, DBR1, VDAC1, FIG4, PAX6-AS1, BNIP3L,
GXYLT2, MGST1, GNG5, GPN1, LOC101928143, C12orf43, SLIRP, GCLM, SCD, PRKD1, UQCR10, YLPM1, LANCL1, TMEM242, PNPLA8, MMP16, CAP1, ATP5MK, GCNT1, UFC1, PDCD5, STRBP, VIPAS39, KDELR3, CAPNS1,
MID1, MBTPS1, RPSA2, FNDC3A, GJA1, DNAJC15, CYB5B, APLP2, HMGB3, GARRE1, RPS6KA5, RAB2A, FAM8A1, SKA2, PSME2, MORF4L1, SIKE1, RAB8B, XPR1, MED21, B4GALT5, MALL, RPIA, MED4, INTS4,
MAGED1, PRDX1, PXK, GDE1, FSTL1, PGK1, POU2F1, NDUFB5, SLC18B1, TMEM45A, ANKRD44, OAS3, PSMA4, ATP10D, PDHA1, EIF2AK1, CRYL1, SLC4A8, CEP97, TSLIG1, PSMB3, CASP4, RPS17, RHOA, PGAM4,
PACC1, ARPC1A, VCL, SMARCA1, RBBP9, PDLIM5, TDP2, AGO2, FUCA2, CAPN2, MYO1D, ALX1, VPS33A, CSTB, GPR180, MIR1206, HAUS6, CHCHD1, GDPD1, SNORD117, PIK3C2A, UBB, CREG1, PTPRG, PIGU,
CHMP3, RFLNB, SPC25, AK4, CNN3, LDHB, UCHL3, GNPAT, S100A10, ERG28, PIP4K2A, UGDH, NAPG, CCT4, RPL10, ELK3, CROT, PSMD5, PLCH1, COX7B, RECK, CD99, TPK1, RTN3, ARHGEF26,
MLF1, THRAP3, VLDLR, SQOR, PFDN6, TRUB2, MRTFB, ALG8, DCUN1D1, TUBB, SMC1A, MIR1184-3, C1GALT1C1, CSTPP1, NUDT21, HPSE, CRIPT, CMTM6, LOC101928008, HACD3, NSL1, YIPF1, STK26, MT1HL1, SAA1,
ATP6V1E1, SEC24D, UXT, HIP1, TDRKH, LGMN, STX7, ZC4H2, OSBPL9, CETN2, PSMC4, APOBEC3D, STRADB, RPS16, CPSF6, SNORD102, CLSPN, TMEM14B, PSAT1, RPN2, GABARAP, HERC3, PMP22, SCP2, DNAJC7,
REEP5, F8A3, FXYD5, NCAPH, NUP85, FAM114A1, GBE1, DTD1, MIR3198-1, PSAP

Genes that go down (1577):
A2M-AS1, AACSP1, ABL2, ABTB2, AC107959.1, ACAP1, ACBD6, ACTMAP, ACTN1-DT, ACTN3, ACTR3C, ADAMTS1, ADAMTS6, ADCY6, ADM, ADM2, ADPGK-AS1, ADPRHL1, ADPRM, AEN, AFG2B, AGAP12P, AGAP4, AGAP5, AGAP6,
AGAP9, AGBL2, AGER, AGPAT4, AHSA2P, AJUBA, AKAP8, AKR7A2, ALKBH2, ALOX12P2, ALOXE3, ALS2CL, AMBRA1, AMOTL2, ANGPTL4, ANKLE2, ANKRD1, ANKRD11, ANKRD16, ANKRD33B, ANKRD34A, ANKRD61, ANXA2R, AOC2, AOC3,
AOC4P, AOPEP, AP5B1, APBB3, ARHGAP23, ARHGAP31-AS1, ARHGEF18, ARHGEF2, ARHGEF37, ARHGEF39, ARHGEF9, ARID1A, ARL14, ARL14EPL, ARL4A, ARL4D, ARMS2, ARRDC4, ASB1, ASB2, ASB6, ASXL1, ATAD3B, ATF3, ATF4,
ATF7IP, ATOSB, ATP2C2-AS1, ATP6V0E2-AS1, ATXN7L3, AVPI1, B3GALT6, B3GNT5, B4GALT1, BAG1, BAIAP2, BAMBI, BBS12, BCL2L1, BCL3, BCL6, BCL7A, BCL7B, BCL9L, BCOR, BDNF, BEST1, BHLHE40, BHLHE41, BICD2,
BIN3, BIRC3, BISPR, BLOC1S4, BLTP3A, BMAL1, BMP2, BMS1P4, BRD1, BRD2, BRD9, BRF2, BRPF1, BRSK1, BSCL2, BTBD19, BTN2A1, BTN2A2, BTN2A3P, C10orf55, C10orf62, C11orf71, C12orf57, C12orf75-AS1, C19orf38,
C1orf116, C1orf162, C1orf52, C1orf74, C1QTNF1, C22orf46P, C2CD3, C2CD4B, C3orf85, C5AR1, C6orf47, CACNB1, CACTIN, CAHM, CAMSAP1, CARS1, CASKIN2, CASP7, CATSPER2, CATSPER2P1, CATSPERD, CAVIN4, CCDC13-AS2, CCDC17, CCDC183-AS1,
CCDC57, CCDC62, CCDC80, CCDC9B, CCL2, CCN1, CCN2, CCNL1, CD274, CD2BP2, CD83, CDC25A, CDC42EP2, CDC42SE1, CDK12, CDK9, CDKL2, CDKN1B, CDKN2AIP, CDNF, CEACAM19, CEBPB, CEBPD, CEL, CENATAC,
CENPBD1P, CEP164, CEP72, CEP83-DT, CES2, CFAP251, CFAP53, CFAP97D1, CFLAR, CFLAR-AS1, CHAC1, CHD2, CHKB, CHKB-DT, CHPF2, CHRNA10, CHST2, CHST3, CHUK, CIART, CITED2, CITED4, CLBA1, CLCF1, CLCN6,
CLDN11, CLDN6, CLEC4E, CLK1, CLK3, CLK4, CLSTN3, CLUHP3, CNKSR1, COG7, COL7A1, CPT1B, CRAMP1, CRCP, CRIM1, CRIPAK, CRISPLD2, CROCCP2, CRYGC, CSF1, CSF2, CSNK1E, CSRNP1, CTRL, CUL9,
CUZD1, CWC25, CXCL1, CXCL2, CXCL3, CXCL8, CYB5D1, CYLD, CYP1A1, CYP1B1, CYP1B1-AS1, CYP2D6, CYP2T1P, CYRIA, DAGLA, DAGLB, DAPK3, DCAF5, DCLK2, DCUN1D2, DDIT3, DDIT4, DDX11, DDX31, DDX51,
DEAF1, DEFB134, DENND3, DENND6A-DT, DGKD, DHRS2, DHX37, DIP2C, DISC1-IT1, DKK1, DLC1, DLG1-AS1, DLG5, DMBT1, DNAAF19, DNAH1, DNAH17, DNAJB5, DNAJC25, DNAJC27, DNAJC9-AS1, DNHD1, DNMBP, DSE, DTX2,
DUSP1, DUSP10, DUSP28, DUSP4, DUSP5, DUSP6, DUSP8, DVL1, DXO, DYNLT2, EAF1, EBLN2, EBP, EDC3, EDN1, EDN2, EFCAB8, EFEMP2, EFNA1, EFNB1, EFNB2, EGOT, EGR1, EGR2, EGR4,
EHD1, EID2B, EIF2B2, ELF3, ELL, ELMO3, ELOA-AS1, ENC1, ENO1-AS1, ENO3, EPB42, EPG5, EPHA2, EPHX3, EPPK1, ERC1, ERLN, ETAA1, ETS1, ETS2, EVC, EXOC3, FAM187A, FAM193A, FAM24B,
FAM27E3, FAM43A, FAM86B1, FAM86B2, FAM86B3P, FAM86C1P, FAM86C2P, FAM86DP, FAM86EP, FAM86JP, FAM86KP, FAM95C, FANCE, FBRS, FBXW10, FBXW10B, FBXW4P1, FEM1A, FGF18, FHDC1, FKBP11, FLCN, FLJ13224, FLJ30679, FLJ31104,
FLOT1, FMN1, FNDC7, FOS, FOSB, FOSL1, FOSL2, FOXD4, FOXD4L1, FOXD4L3, FOXD4L4, FOXD4L5, FOXD4L6, FOXK2, FOXL1, FRG2, FRG2B, FRG2C, FRMD6, FSTL3, FXR2, FXYD2, G0S2, GABBR1, GABPB1,
GABPB1-IT1, GADD45A, GADD45B, GANAB, GARIN1A, GARIN4, GAS5-AS1, GAS6-DT, GASAL1, GATA6, GBX2, GCNA, GDF5, GDF9, GFM2, GGA3, GGT2P, GGTLC2, GGTLC3, GHRLOS, GJB3, GJC1, GLB1L, GLP2R, GOLGA2P5,
GOLGA8A, GOLGA8B, GP5, GPANK1, GPN2, GPR176, GPR3, GRPR, GTF2IP12, GTPBP2, H1-1, H1-2, H1-3, H1-4, H2AC11, H2AC12, H2AC13, H2AC15, H2AC17, H2AC18, H2AC19, H2AC20, H2AC21, H2AC4, H2AC6,
H2AC7, H2AC8, H2AJ, H2BC20P, H2BC21, H2BC3, H2BC8, H2BC9, H3-7, H3C1, H3C10, H3C11, H3C12, H3C13, H3C14, H3C15, H3C2, H3C3, H3C6, H3C7, H3C8, H4C1, H4C11, H4C12, H4C13,
H4C14, H4C15, H4C16, H4C2, H4C3, H4C4, H4C5, H4C6, H4C8, H4C9, HABP4, HBEGF, HCG14, HCG20, HCG25, HCG27, HCG9, HCLS1, HCP5, HEIH, HES1, HIVEP1, HIVEP2, HKDC1, HLA-V,
HMGXB3, HOOK2, HOXA2, HOXB5, HOXB9, HPS4, HRH1, HROB, HS1BP3-IT1, HSD17B7P2, HSF2BP, HSFX1, HTRA4, HYCC2, ICAM1, ICOSLG, ID2, ID3, ID4, IDI2-AS1, IER2, IER3, IER5, IER5L, IFFO1,
IFFO2, IFNGR2, IGFN1, IKBKE, IL18BP, IL1A, IL20RB, IL23A, IL6, IL6R, ILF3-DT, INAFM2, ING5, INHBA, INHBC, INO80, INPPL1, INTS3, IP6K2, IPPK, IQCC, IRAK2, IRF1, IRF2BP2, IRF2BPL,
IRGM, IRS1, IRS2, ITGA5, ITGAM, ITPKC, ITPRIP, JAG1, JARID2, JUN, JUNB, KANSL1, KANSL2, KCNAB3, KCNJ14, KCNN4, KCNQ1OT1, KCTD11, KCTD4, KDM2A, KDM6B, KHDRBS1, KHNYN, KIAA0753, KIAA1614-AS1,
KIF18B, KIFC3, KIRREL1, KLF10, KLF6, KLF7, KLHDC4, KLHL18, KLHL21, KLHL7-DT, KRT34, KRT80, KRTAP2-3, KRTAP5-1, KRTAP5-AS1, KTI12, KTN1-AS1, L3HYPDH, LAMA5, LAMB3, LAT2, LCE1D, LCE2B, LCE2C, LCMT2,
LCT, LDB1, LDLR, LEAP2, LEMD2, LENG8, LENG8-AS1, LETM2, LGALS14, LGALS4, LHX1, LHX4-AS1, LIF, LIF-AS1, LIMK2, LINC-PINT, LINC00115, LINC00240, LINC00243, LINC00313, LINC00339, LINC00449, LINC00511, LINC00624, LINC00665,
LINC00852, LINC00853, LINC00857, LINC00863, LINC01119, LINC01186, LINC01204, LINC01273, LINC01303, LINC01337, LINC01347, LINC01353, LINC01419, LINC01433, LINC01460, LINC01467, LINC01511, LINC01535, LINC01537, LINC01547, LINC01589, LINC01655, LINC01772, LINC01843, LINC01907,
LINC01909, LINC01910, LINC01970, LINC02080, LINC02204, LINC02257, LINC02506, LIPT1, LITATS1, LNP1, LOC100128770, LOC100129215, LOC100130476, LOC100131496, LOC100133091, LOC100268168, LOC100287015, LOC100287049, LOC100288175, LOC100288846, LOC100505715, LOC100505915, LOC100506083, LOC100506178, LOC100506544,
LOC100506801, LOC100506885, LOC100507144, LOC100507156, LOC100507250, LOC100507283, LOC100653049, LOC100996419, LOC101927550, LOC101927635, LOC101927762, LOC101927914, LOC101928053, LOC101928059, LOC101928336, LOC101928445, LOC101928530, LOC101928583, LOC101928626, LOC101928728, LOC101929705, LOC101930085, LOC102723897, LOC102723996, LOC102724197,
LOC102724354, LOC102724985, LOC105369243, LOC105369306, LOC105370526, LOC105371795, LOC105374002, LOC105378614, LOC105379765, LOC107985092, LOC107987478, LOC107987479, LOC148413, LOC153684, LOC284344, LOC286059, LOC400684, LOC401585, LOC440028, LOC541472, LOC554206, LOC642361, LOC644656, LOC648987, LOC652276,
LOC728752, LOC729603, LOC729970, LOC730668, LPP-AS2, LPXN, LRP1-AS, LRRC14, LRRC37B, LRRC59, LRRC8E, LRRN4CL, LST1, LTA, LTB, LTBP2, LY6G5B, LY6K, LYG1, MAD2L1BP, MAFF, MAFK, MAN1B1-DT, MAP2K3, MAP3K14,
MAP3K8, MAP3K9, MAPK8IP3, MAPKAPK5, MAPKBP1, MARCHF9, MATN1-AS1, MB21D2, MBD1, MC1R, MCCD1, MED18, MED26, MEF2D, MEPCE, METTL23, METTL25B, MFHAS1, MFNG, MICAL2, MICAL3, MIDN, MIGA2, MILIP, MIMS1,
MINCR, MIR105-1, MIR1246, MIR1254-1, MIR1268A, MIR1282, MIR1303, MIR1468, MIR146A, MIR200A, MIR200B, MIR22, MIR22HG, MIR23A, MIR23AHG, MIR24-2, MIR2467, MIR27A, MIR2861, MIR297, MIR3142HG, MIR3143, MIR3622B, MIR3648-1, MIR3648-2,
MIR3650, MIR3661, MIR3687-1, MIR3687-2, MIR3689A, MIR3689B, MIR3689C, MIR3689D1, MIR3689D2, MIR3689E, MIR3689F, MIR378D2, MIR3960, MIR424, MIR429, MIR4420, MIR4454, MIR4482, MIR4523, MIR4635, MIR4644, MIR4664, MIR4669, MIR4713HG, MIR4737,
MIR4776-1, MIR4776-2, MIR4780, MIR4786, MIR503, MIR5087, MIR548AD, MIR554, MIR564, MIR566, MIR574, MIR578, MIR595, MIR616, MIR645, MIR6511A3, MIR6511B2, MIR663A, MIR6724-1, MIR6724-2, MIR6724-3, MIR6724-4, MIR6732, MIR6772, MIR6859-1,
MIR6859-2, MIR6859-3, MIR6859-4, MIR8485, MIR9-1, MIR9-1HG, MIR941-2, MIR941-3, MIRLET7BHG, MISP, MLYCD, MMP19, MMRN2, MNMIP1, MOAP1, MOCS3, MRC2, MRM1, MSH4, MSH5, MST1R, MTG2, MTHFR, MTHFSD, MTSS2,
MUC22, MUL1, MUM1, MX1, MXD3, MYC, MYH3, MYO1A, MYOSLID, MZF1-AS1, NAAA, NABP1, NAGLU, NANOS3, NAT9, NAXD, NBPF10, NBPF11, NBPF12, NBPF14, NBPF15, NBPF19, NBPF20, NBPF25P, NBPF26,
NBPF3, NBPF8, NBPF9, NDOR1, NEDD4L, NEK8, NEXN-AS1, NFKB1, NFKB2, NFKBIA, NFKBIB, NFKBID, NFKBIE, NFKBIZ, NFRKB, NHLRC1, NKILA, NLRP10, NNMT, NOCT, NOL6, NOLC1, NOP14-AS1, NOTCH2NLB, NOTCH2NLC,
NPFF, NPIPA1, NPIPA2, NPIPA3, NPIPA5, NPIPA7, NPIPA8, NPIPB11, NPIPB13, NPIPB15, NPIPB3, NPIPB4, NPIPB5, NPIPB6, NPIPB8, NPIPB9, NPR2, NR1D1, NR4A2, NR4A3, NRAV, NSMCE3, NTMT1, NUAK1, NUAK2,
NUDCD3, ODAD4, ODC1, OR10H1, OR5B12, OR7E91P, OR7G1, OTOA, OTOAP1, OVGP1, OVOL1, OXLD1, P3H2-AS1, PABPC4, PADI1, PARP16, PARP6, PAX8-AS1, PAXIP1-DT, PBX2, PBX4, PCDHGC4, PCDHGC5, PCID2, PCMTD2,
PCNX3, PDGFB, PDRG1, PDXDC1, PDXDC2P-NPIPB14P, PER2, PEX12, PFKFB3, PFKFB4, PGS1, PHKG2, PHLDA1, PICART1, PIEZO1, PIK3CD, PIK3IP1-DT, PILRA, PILRB, PIM3, PINLYP, PITPNA-AS1, PITRM1-AS1, PKD1, PKD1P6-NPIPP1, PKDREJ,
PLA2G4C, PLAU, PLB1, PLCG1, PLCXD2, PLD6, PLEC, PLEKHA2, PLEKHA7, PLEKHG3, PLEKHM1, PLK2, PLK3, PLS3-AS1, PLXNA3, PLXNB2, PMEPA1, POLG2, POLR3A, POLR3C, POMT2, POMZP3, POTEE, POTEF, POTEG,
POTEH, POTEI, POTEJ, POTEM, POU5F1, POU5F1P3, POU5F1P4, PPP1R10, PPP1R15A, PPP1R15B, PPP2R5B, PPP4R4, PPRC1, PRECSIT, PRKAB1, PRKCH, PRKRIP1, PRMT2IP, PROSER2, PROSER2-AS1, PRR3, PRRT3-AS1, PSG4, PSG5, PSG7,
PSORS1C3, PSPC1, PTX3, PVR, PVRIG, PXDC1, PYGM, QRICH2, R3HCC1, RAB11FIP5, RAB24, RABGGTB, RAD9B, RALY-AS1, RANGAP1, RAP1GAP2, RARA, RASA3, RASL11A, RB1-DT, RBM26-AS1, RBM5, RCC1, RDH13, RECQL5,
RELB, REPIN1, RFC1, RFPL4A, RFPL4AL1, RGN, RGS20, RGS3, RHOB, RHOXF1-AS1, RIMKLB, RIPK4, RN7SL2, RNASEH1, RND1, RND3, RNF151, RNF207, RNF215, RNF25, RNF31, RNF32-DT, RNF43, RNU1-1, RNU1-2,
RNU1-3, RNU1-4, RNU11, RNU12, RNU4-1, RNU4-2, RNU4ATAC, RNU5B-1, RNU5F-1, RNU6-1, RNU6-2, RNU6-7, RNU6-8, RNU6-9, RNU6ATAC, RNU7-1, RNVU1-1, RNVU1-14, RNVU1-15, RNVU1-17, RNVU1-18, RNVU1-19, RNVU1-20, RNVU1-3, RNVU1-4,
RNVU1-6, RNVU1-7, RNY4, ROCR, RP9, RP9P, RPL22L1, RPL26L1, RPP38, RPTOR, RPUSD1, RRAD, RRP8, RSPH10B, RSPH10B2, RSRC2, RTEL1, RUBCN, RUSC2, SACK1G, SAMD4A, SBNO2, SCARNA11, SCGB2B2, SCHLAP1,
SDC4, SEC14L1, SELPLG, SEMA4A, SEMA7A, SERINC4, SERPINA2, SERPINA6, SERPINE1, SERTAD1, SERTAD2, SERTAD3, SESN2, SETD4, SFR1, SGK1, SH2B3, SH2D3A, SH3BP4, SH3RF1, SH3RF2, SHB, SHISA9, SIDT2, SIK1,
SIK1B, SIM2, SIPA1, SLC12A4, SLC12A7, SLC1A5, SLC22A1, SLC22A15, SLC22A4, SLC22A5, SLC25A25, SLC25A38, SLC25A44, SLC2A1-DT, SLC2A6, SLC30A1, SLC3A2, SLC44A3-AS1, SLC50A1, SLC7A5, SLC7A6OS, SLC9A3-OT1, SLC9A8, SLCO4A1, SLX1A-SULT1A3,
SLX1B-SULT1A4, SMAD3, SMAD6, SMAD7, SMARCC1, SMCR8, SMG7, SMG9, SMOX, SMURF1, SNAI2, SNAPC4, SNAPC5, SNHG11, SNHG12, SNHG20, SNHG7, SNHG8, SNORA16A, SNORA17A, SNORA17B, SNORA24, SNORA25, SNORA32, SNORA41B,
SNORA44, SNORA55, SNORA65, SNORA72, SNORA9, SNORD100, SNORD101, SNORD25, SNORD26, SNORD27, SNORD28, SNORD34, SNORD35A, SNORD3A, SNORD3B-1, SNORD3B-2, SNORD3C, SNORD3D, SNORD3E, SNORD3G, SNORD3H, SNORD48, SNORD93, SNX11, SNX19,
SNX33, SOCS3, SOD2, SOD2-OT1, SPATA12, SPDYA, SPEN-AS1, SPG7, SPHK1, SPMAP1, SPMAP2, SPRY2, SRCAP, SRF, SRRM5, ST3GAL1, STAC3, STAG3, STAG3L5P, STAG3L5P-PVRIG2P-PILRB, STAM-DT, STK16, STK36, STK4-DT, STK40,
STOML1, STX11, STX1A, SULT1A3, SULT1A4, SWINGN, SYNE1, SYNGAP1, SYTL3, SZT2, TADA2A, TAF10, TAF12-DT, TAF1C, TAOK2, TAS2R31, TAS2R43, TAS2R45, TATDN2, TBC1D10B, TBC1D22B, TBC1D3, TBC1D3B, TBC1D3C, TBC1D3D,
TBC1D3E, TBC1D3F, TBC1D3G, TBC1D3H, TBC1D3I, TBC1D3K, TBC1D3L, TBL2, TCF25, TCIM, TEF, TENT4A, TENT5B, TESK1, TFE3, TGM1, TGM4, TGM5, THAP2, THBS1, THOC6, THUMPD2, THUMPD3-AS1, TIFA, TIGD6,
TIPARP, TK2, TLK2, TM4SF1, TM4SF1-AS1, TM6SF2, TMED6, TMEM106A, TMEM147-AS1, TMEM217, TMEM236, TMEM40, TMEM42, TMEM62, TMEM79, TMEM88, TNF, TNFAIP1, TNFAIP2, TNFAIP3, TNFRSF10B, TNFRSF10D, TNFRSF12A, TNFRSF9, TNFSF14,
TNFSF18, TNIP1, TOE1, TOP3A, TOP3B, TP53, TPCN1, TPI1P2, TPM4, TPPP3, TPRA1, TRAF1, TRAF2, TRAF3, TRAF4, TRAIP, TRAM2-AS1, TRAPPC14, TRIB1, TRIM23, TRIM25, TRIM29, TRIM39, TRIM58, TRIM74,
TRIO, TRMT10B, TRMT44, TRPC4, TRPV1, TTC32, TTC9C, TUBGCP6, TUFT1, TUT1, UAP1L1, UBE2E3, UBE2J2, UCA1-AS1, UCKL1-AS1, UCN2, UGDH-AS1, UQCC6, URB1, URB1-DT, USP19, USP36, USP43, USP54, UVSSA,
VAV2, VEGFA, VPS18, VSTM1, VTRNA1-1, VTRNA1-2, VTRNA1-3, VWA7, WASH7P, WASH8P, WASHC1, WDPCP, WDR62, WDR73, WDR74, WDR91, WEE2, WHAMM, WHR1, WNK4, WNT7B, WWC1, WWC2-AS2, WWTR1-AS1, XDH,
XPO6, XRN1, XXYLT1-AS2, YJU2B, YOD1, YRDC, YTHDF1, ZBED11, ZBTB17, ZBTB2, ZBTB4, ZBTB43, ZBTB48, ZBTB49, ZC3H12A, ZCCHC14, ZDHHC11, ZDHHC16, ZDHHC18, ZEB1-AS1, ZFP14, ZFP28, ZFP30, ZFP36, ZFP36L1,
ZFP41, ZFP82, ZFYVE27, ZIC2, ZIK1, ZKSCAN5, ZMIZ2, ZMYM5, ZNF10, ZNF101, ZNF133, ZNF134, ZNF155, ZNF16, ZNF165, ZNF17, ZNF19, ZNF20, ZNF211, ZNF212, ZNF221, ZNF222, ZNF223, ZNF224, ZNF226,
ZNF227, ZNF229, ZNF23, ZNF230, ZNF234, ZNF235, ZNF250, ZNF256, ZNF263, ZNF266, ZNF267, ZNF274, ZNF276, ZNF283, ZNF284, ZNF304, ZNF316, ZNF317, ZNF319, ZNF337, ZNF337-AS1, ZNF34, ZNF343, ZNF345, ZNF35,
ZNF354A, ZNF354B, ZNF383, ZNF398, ZNF404, ZNF407-AS1, ZNF408, ZNF410, ZNF415, ZNF416, ZNF418, ZNF419, ZNF420, ZNF426, ZNF426-DT, ZNF43, ZNF436, ZNF441, ZNF442, ZNF443, ZNF45, ZNF462, ZNF471, ZNF473, ZNF490,
ZNF500, ZNF513, ZNF526, ZNF527, ZNF529, ZNF530, ZNF542P, ZNF543, ZNF546, ZNF550, ZNF551, ZNF554, ZNF555, ZNF556, ZNF557, ZNF558, ZNF560, ZNF565, ZNF566, ZNF568, ZNF569, ZNF57, ZNF570, ZNF572, ZNF580,
ZNF581, ZNF582, ZNF582-DT, ZNF583, ZNF584, ZNF594, ZNF606, ZNF607, ZNF608, ZNF609, ZNF622, ZNF649, ZNF669, ZNF671, ZNF674-AS1, ZNF687, ZNF689, ZNF692, ZNF699, ZNF702P, ZNF714, ZNF738, ZNF747, ZNF767P, ZNF77,
ZNF772, ZNF773, ZNF777, ZNF778, ZNF781, ZNF783, ZNF788P, ZNF789, ZNF79, ZNF790, ZNF790-AS1, ZNF791, ZNF793, ZNF8, ZNF80, ZNF814, ZNF829, ZNF839, ZNF841, ZNF875, ZP3, ZSCAN16, ZSCAN20, ZSCAN29, ZSWIM4,
ZSWIM8-AS1, ZXDC
